Experiment: SOX7 OE HUMAN GSE10809 CREEDSID GENE 150 UP
Species: Homo sapiens
Database: ChEA3 benchmark signatures
Content: genes that go up after a single transcription factor is knocked out, knocked down or overexpressed (GEO study)

Genes (243):
PTPN13, MYL6B, SLC2A3, TSPAN13, MRPS21, LRRN1, RPL37A, GPR160, EEF1A1P9, SRPX, CALM2, PRDX1, RPS15, C5, APOA1, PPP1CC, MT-CO1, MAGED1, IGFBP3, CD63, FN1, ARL6IP1, NBPF15, ZIC2, PLPP1,
S100A13, RPS18, CD99, RPS4Y1, SALL1, ITM2A, PSMC5, RPSA, DUSP6, BEX1, PSMB4, GET1, TMSB4X, EIF4A2, STC1, PTGES3, CXCR4, ACTB, GJA1, COL4A1, AKR1B1, SPOCK1, EIF4G2, MT-ND2, SLC2A14,
KRT18, MTCH1, KRT19, MT-ND3, MARCKSL1, CCNI, RPS19, HLA-B, PRXL2A, RNASEK, MYL6, TBCA, TOX, SSR4, HLA-A, DLK1, MAMDC2, MT-CO2, S100A14, RPLP0, TCEAL9, EEF1A1, ANXA2, HIF1A, EPCAM,
ADD3, TMEM14B, SNURF, EPSTI1, FOXQ1, S100A16, RPS17, H3P6, RHOA, H2BC6, RPL28, RPL41, LAPTM4B, LEFTY2, RPL34, MGST2, ARPC2, MDK, NCOA4, RAB1A, TOX3, RNF11, ECH1, SRP14, PSMC3,
KRT8, DNAJC15, DSP, TIMP1, COL4A2, OST4, ACTG1, FST, TUBA1C, RPS29, CAP1, RPL13A, ERRFI1, STK26, YPEL5, OTX2, RPS3, NUDT4, GTF2IP1, PFDN5, PRSS2, SERPINB6, UBL5, DANCR, TDRD7,
PAPSS1, TMBIM6, SELENOW, MARCKS, PFN2, MAGED2, DPPA4, CER1, PPIA, ASH2L, RPS21, RPL21, CCNG1, GNG5, LINC00458, CPE, FZD5, SELENOT, TMSB10, EIF3I, RPL3, RHOBTB3, TFF1, MYL7, RPS5,
RPS9, ANXA2P2, BHLHE40, ATP6V1F, GSTP1, BEX3, CLTC, NBPF14, S100A6, MT-ATP6, NREP, DKK1, RPL11, PFN1, LEFTY1, SLC35A3, GNAS, CHCHD2, RPS20, H3-3B, MXRA7, FAM85A, CCDC81, TTC3, CBX1,
CTSV, WFDC2, PAN3, IGFBP5, COX6A1, AGL, RABAC1, YWHAZ, RPS27, NBPF9, TPI1, AACS, DCAF6, SRSF5, MT-ND4, GABARAP, RPL12, LBH, CRNDE, SDC4, VIM, TMSB15A, VAT1, PTGR1, NPNT,
APOA2, PRDX5, APLP2, IGFBP2, DNMT3B, PLSCR2, GAPDH, PKM, FTH1, GLRX5, DPYSL3, RPS3A, SMYD3, CRYM, RPL31, SEM1, HLA-C, P4HB, SEC31B, RPL18AP3, RPL9, LRIG3, ACSL1, NDUFS6, TUBA1B,
ETFA, PROM1, EEF1G, CCKBR, SERPINE2, TUBA1A, YWHAQ, NARS2, SHISA2, PSAP, KIT, LINC00261, CD24, RPS23, CDH2, LAMB1, KCNK12, FZD7
